Organism: Homo sapiens
Source: Harmonizome dataset LINCS L1000 CMAP CRISPR Knockout Consensus Signatures
Set type: gene perturbation
Association: gene-gene associations by differential expression of gene A following perturbation of gene B
Measurement: gene expression by L1000 assay

Increased expression (249):
CXCL8, ANXA3, CXCR4, ATF3, DEFB1, LGALS3BP, DKK1, CDCA4, ISG15, SPINK1, TM4SF1, RGS10, IFIT1, CCL20, TCN1, ALDH1A3, TGFBI, LCN2, EDN1, MYOF, IFI44L, TENT5A, S100P, HSPA1A, RGS4,
MBNL2, ARID4A, NEDD9, GABRP, HPRT1, LYPD1, CAST, CXCL1, GOLT1B, RGS2, TNNC1, CTSZ, MX1, CLTB, REEP5, IL1R1, CNPY3, SRPX2, LIF, MARCKS, ACTN1, WFDC2, CNTN1, CLC, ANXA11,
DSP, DEFA4, CHAC1, AOC1, PITX3, GNAS, CRELD2, BCL2A1, SLPI, LPXN, TSPAN8, HTRA1, TP53I3, SEMA3B, PSMD10, RNASET2, APOBEC3B, IFI44, TNFSF10, MAGEA3, DLK1, ALOX5AP, IFIT3, FLNA, DNAJA1,
PIGP, AP1S1, NFATC3, MMP7, LEF1, FN1, MAFF, GCNT3, USP18, FOLR1, TACSTD2, MMP8, KYNU, GDF15, JUNB, ITGA6, IFI27, BIN1, GASK1B, SERPINA3, TGM2, KLK6, SP110, ACSL3, MAGEA12,
ADAM10, PRG2, SLC7A11, CEACAM8, TTN, HSPA2, MVP, JPT2, CST7, SKIC8, GATA2, SHTN1, ANXA1, IFITM3, CX3CR1, LTB, MECOM, KLF6, FABP1, TMEM185B, CHMP5, SRC, HPGDS, RIPK2, MX2,
PTP4A1, BPI, HOXB7, MYRF, CEL, INHBA, MALT1, ADH5, KRT18, TNFAIP3, POLDIP2, ELF3, SLC25A13, PSAT1, LCP1, FCN1, ATF5, TMBIM1, SULT1C2, CCNA2, CCL5, ACSL4, TMEM14B, SLC26A2, LITAF,
CD93, TXNL1, TSPAN1, RGS1, IL1R2, DYNLT3, ID3, KLK11, AKR1C2, ALDH1A2, AMPD3, TNIP1, RRAGA, CXCL2, SLC12A2, EGR3, MBL2, CD8A, ODAM, CASP4, DMAC2L, AHNAK2, C3, KLK10, SSR1,
ARPC1B, NREP, IFI6, ATP5F1E, TTR, WDR1, MAL, PLSCR1, ANXA4, PDIA3, ENC1, SP100, PSMA6, PMAIP1, CA2, KLF10, SERPINB1, GOT1, NRBF2, RPS6KA3, ATP5MJ, PEG10, RHOF, ATP5F1C, TFRC,
SMPX, GATA6, SMYD2, C21orf91, TANK, BID, SERPINB2, CASP7, MOSPD1, CD48, TARP, PLEKHB1, PLOD1, ZFP36, SLC7A1, DARS1, HERC6, IFIT2, WWTR1, CREG1, ITGA4, EXOC5, PTBP3, ATP9A, DAAM1,
TGFBR2, PLK2, MGST2, ARG1, DNAJB2, TNFAIP8, GAB2, CEACAM1, RSL24D1, SERPINH1, HSPA8, CAPRIN1, COMMD8, TNFRSF12A, MICAL2, RAB32, RIPK4, MAP2K6, MYO1B, MRPL33, RIN3, BBIP1, YWHAH, GPA33

Decreased expression (250):
SSBP2, MAP7, NTRK2, CLU, XPO7, PIP, ADCY9, ADIRF, OLFM1, SCGB2A2, CXCL14, CXCL12, CEACAM6, NTS, PBX1, LMO3, FASN, ACADVL, HOPX, SUB1, APLP2, SERPINE2, CCND2, AUTS2, SELENOP,
NANOG, GREM1, ESR1, NPY1R, AKAP8, MAN1C1, VAV3, SLC6A8, DNAJA3, COL11A1, ARNT2, SPINK2, POSTN, FBP1, TRAF5, MYB, SPRED2, PDGFRL, DNMT3B, RBPMS, GRIA2, CXCL9, GAPDH, GAL, KAZN,
CSAD, NUDT11, TARDBP, GPM6A, GSTA4, LRIG1, PTPN13, SEC14L1, SORBS3, ST6GALNAC2, PAFAH1B1, TNFAIP6, MTCL1, SDC1, PTPRZ1, THY1, LIN28A, TFAP2C, NDNF, PRKAR2B, HLA-C, F13A1, RBM6, RFNG, KANK2,
MCUB, PHC1, GPD1L, RGS13, CCL18, IRAK3, ECHDC2, FMO2, CDH3, TOX3, IGSF3, GOLGA8A, CD44, MAMLD1, HDHD5, ZBTB18, PDZK1, POLE2, EPAS1, ANOS1, ZNF512B, BRCA1, EMP3, WASF1, THAP11,
PPP1R13B, HLA-B, ACE2, HMCES, KCNJ16, VAMP1, MTMR11, DCLK1, PBX3, INSIG1, S100A8, SAP30, LRP2, REEP1, MAF, FGFR3, CDC7, CRABP2, TTC39A, CFD, DCPH1, HACD3, FKBP4, CYP26B1, LEPR,
FTO, PFAS, GLUL, ALOX15B, UTP18, PNMA2, ENTPD4, HLA-F, TNKS, PSD3, ENPP1, CELSR2, C2CD5, ADARB1, GNAL, CHN1, GCK, TRPS1, MLLT3, CNR1, MACROD1, GATA3, TMT1A, BCR, WDR19,
MFHAS1, SH3BGRL, C1QB, NINL, ECHDC3, TSPYL5, SUV39H1, CDKN1B, CADPS2, LYPD3, ERLIN2, CEP15, CDKN2C, SLC10A2, AZGP1, PLCB3, NOVA1, TIMP1, MN1, PRODH, COPS7A, DPYSL2, MAGI2, GBA3, CTSB,
TSPO, ABCA3, TFF1, ATP1A1, NKX2-2, ABCA2, DGKZ, SEMA6A, RASIP1, FGF13, TRIB3, TFAP2A, MREG, ID4, FGFR2, MTHFD1, LONP2, CHI3L1, FHIP2B, PDE2A, CD40, HPGD, CCN3, DKK2, SFI1,
UBE2G1, USP32P2, GAP43, ACIN1, CCDC92, RET, TWIST1, FUCA1, PHLPP2, ZNF266, MTRR, PSMB9, ARMCX1, PIN1, VAMP4, NUP43, HYOU1, ACKR3, PRDX2, NRGN, TBC1D31, CITED1, PAPOLG, PER2, HECA,
PRR15L, FANCI, HMGN5, FKBP5, SLC39A6, SFTPB, CLCA2, HAUS7, PER1, CDC45, ZNF395, EREG, ITGA7, PPIE, SPARCL1, ABHD6, VPS28, SYCP2, FOXE1, SOX9, GAS1, GPNMB, TLCD3A, RMND5B, SCUBE2

Set: MYBBP1A
MYB binding protein (P160) 1a. This gene encodes a nucleolar transcriptional regulator that was first identified by its ability to bind specifically to the Myb proto-oncogene protein. The encoded protein is thought to play a role in many cellular processes including response to nucleolar stress, tumor suppression and synthesis of ribosomal DNA. Alternate splicing results in multiple transcript variants. [provided by RefSeq, Sep 2013] (NCBI Entrez Gene Database, 10514)
Link: https://ncbi.nlm.nih.gov/gene/10514
